6hr bromoethylamine
Rattus norvegicus, Enrichr library TG GATES 2020

Set type: genes differentially expressed in rat or human cells and tissues after a compound
Resource: https://toxico.nibiohn.go.jp/english/

Genes (399):
Mrpl47, Akip1, Ankrd27, Nudt4, Zdhhc23, Zfp608, Thrb, Timm17a, Tmem38b, Sorl1, Sdc4, Lenep, LOC102546432, Pld1, Ctps1, Slc41a3, Ppcs, Sall1, Gmppb, Sqle, Apbb2, Abhd2, Stbd1, Rnf141, Gbp7,
Afg1l, Atxn7l1, Ncoa4, Fndc3a, Tmcc3, Fdps, Ldaf1, Arfgap3, Sirpa, Ntng1, Reps2, Mt2, Akr7a3, Eif4e3, Lin7a, Fgr, Rab40b, Insig1, Slc19a2, Rsad2, Lasp1, RT1-S3, Dhcr7, Rarres1, Rgs3,
Pcbp4, Sox4, Idh3a, Golim4, Ttc8, Slc13a5, Tmem150c, Eif2b3, Efna5, Anks4b, Pak1ip1, Spring1, Myo18a, Slc17a2, Leprot, Fgfr2, Acyp1, Alad, Chd1l, Carhsp1, Glt8d1, Plekha5, Lrrfip1, Tor3a, Creg1,
Dsc2, Iftap, Cgn, Tmcc1, Id4, Atp1b1, Crat, Ier3, Tom1l2, Plcxd2, Tmem64, Xiap, Lgals2, Tapbp, Cldn10, Tomm20, Srxn1, Plpbp, Dtx4, Tmem218, Cyfip2, Hdac2, Trim36, Slc22a5, Tppp,
Il1a, Adamts7, Cldn25, Mrps2, Cebpz, Acot4, Csrp1, Tsku, Itgb5, Mcrip2, Irf6, Rhof, Tmed3, Fmo3, Htatip2, Aco2, Irf2bp2, Gstt2, Erg28, Extl1, Nt5e, Chka, Abcc2, Shld2, Ptprf,
Fchsd2, Hccs, Spon2, Cobl, Fasn, Nedd9, Mmp14, Akap5, Slc49a4, Caprin2, Aspg, Abhd15, Fdft1, Pabpc1l2a, Slc25a32, Nnmt, Nr0b2, Adipor2, Prkaa1, Por, Nfkbiz, Hmgcs1, Acer2, Clic4, Ackr4,
Nceh1, Kcnj8, LOC100910973, Rnf125, Bmp6, Ddx21, Fabp7, Hsdl2, Stac3, Coq8a, Igtp, Gna14, Sgpl1, Bmf, St3gal6, Inhba, Crem, Ppfibp2, Asl, Lig3, Cnn3, Ttpal, Osbpl11, R3hdm2, Lims2,
Cyp26a1, Adh4, Itpr1, Cnksr3, Wwc1, Paqr7, Fzr1, Apobec1, Krcc1, Parp14, Rab30, Slc38a2, Pcsk9, Ppm1k, Got1, Shank2, Cars1, Tbc1d14, Irak3, Mbnl2, Bfar, Arhgef19, Higd1a, Rrp12, Fads1,
Mid1ip1, LOC102554026, Hes6, Cdc37l1, Prkra, Hsd17b2, Vav2, Ubtd2, Coq10b, Zfp420, Arhgap6, Fmo5, Nr1i2, Tp53i13, Tmem144, Veph1, B4galt1, Etfbkmt, Fam149a, Slc29a1, Slc46a1, Mrps31, Timm8a1, Lpin1, Hdhd3,
Xbp1, Fbxo5, Islr, Acly, Acsl3, Rnf144a, TCPM1, Onecut2, St3gal1, IRGM1, Dhx35, Omd, Crybg2, Igfbp1, Pycard, Rfc1, Jund, Prim2, Ednrb, Sds, Flad1, Cxhxorf38, Ndufaf4, Cdkn1a, Bhlhe40,
Magi3, Ptpdc1, Timm9, Aif1, LOC100912151, Gbp2, Ildr2, Edem1, Ciapin1, Cxcl12, Slc16a10, Arhgap42, Kat2b, Gprc5c, Abca8, Sgf29, Serpina7, Asf1a, Retreg1, Smad3, Txnrd1, Hao2, Pxylp1, Fabp12, Arhgap26,
Dhrs3, Spg21, Coprs, Pex11a, Zcchc8, Nectin2, Actn1, Miga2, Nat8, Fkbp5, Pla2g4a, Fermt2, Plxna2, Nifk, Abcb1a, Tnfaip8l1, Mtmr7, Fmo2, Slc2a5, Ccdc90b, Alg10, Tmem131, Hbs1l, Phldb2, Slc12a3,
Mafb, Idi1, Ptpn3, Adgrl2, Rbm48, Hmox1, Spsb4, Tsr1, Pa2g4, Cldn3, Dnaaf9, Cmya5, Myo1b, Polr1e, Ehbp1, Acmsd, Phtf1, Nr3c1, Itga7, LOC102550246, Cep152, Alas1, Pla2g12a, LOC501038, Adgrf5,
Socs2, Cxcl1, Dhx58, P2ry14, Ccnd1, Dipk1c, Smlr1, Pdcd4, Polg2, Stx17, Cyp17a1, Marcks, Zfp639, Nolc1, Thoc5, Pptc7, Prelid3b, Cep70, Tsc22d1, Abca1, Oaf, Ppat, Nectin3, Alpl, Foxa2,
Nrep, Dcaf13, Plin5, Wasl, Nsdhl, Rtp3, Large1, Stat3, Stard4, Ddx17, Med31, Ube2g2, Prim1, Cyp51, Clcn6, Hnrnpm, Olr59, Slc9a6, Ccnd2, Gucy1b2, Cpt2, Vps33a, Akap8l, Lgalsl, Slc25a15,
Hamp, Abhd13, Msmo1, Kif21a, Abhd5, Prelid2, Itgal, Dnajc12, Ell2, Klf12, Rrs1, Pxmp4, B4galnt1, Helz2, Slc22a23, H6pd, Ldlr, Nat8f4, Faxdc2, Fam89a, Ctdspl, Ndst1, Gclc, Ubac1
